Set: CPC005 VCAP 6H-purvalanol a-10.0
Species: Homo sapiens
Database: Enrichr library LINCS L1000 Chem Pert
Set type: genes differentially expressed after treatment with a drug or compound
Resource: https://clue.io/

Up-regulated or higher (49):
ABCA5, ACTC1, ACTG1, ADCY2, AMZ2, ANKRA2, ANXA11, APOE, ARID5B, ASMT, ATXN10, ATXN7L1, BABAM2, BCL10, BLK, CALHM2, CALM1, CASKIN2, CD4, CERS4, CHCHD7, CHKA, COBL, CRB1, CUL4B,
CYP4A11, DDX10, EHD1, EIF1AX, EIF4E2, ERG28, FAM53C, FGA, FKBP4, GPATCH8, HADHA, HLA-DMA, IGFBP1, JPT2, KCNK1, NTRK2, PLCB3, PTGDR, RPL23AP7, SKIC2, SMARCA4, UBE2J1, VCL, ZKSCAN5

Down-regulated or lower (41):
GPATCH3, OXCT1, REEP4, COPZ1, MAGOHB, IGFALS, PSME2, BAD, NOTCH1, BICD2, CAD, RADX, CTTN, CPNE6, ADRA1A, BTN3A1, PHC1, IFI44L, BATF, ITGB5, ESR1, EIF4EBP1, PRKCI, IMPDH1, MVB12B,
ASB8, CUL9, AJAP1, MFNG, FAM149B1, ID4, ID3, MYO1F, IDS, MBNL1, ASXL2, MYL9, ADK, ASB4, ARID4B, COA1
